# CPC006 NCIH508 6H-BRD-K04853698-10.0

Organism: Homo sapiens
Source: Enrichr library LINCS L1000 Chem Pert
Set type: genes differentially expressed after treatment with a drug or compound
Resource: https://clue.io/

Up-regulated or higher (81):
ACO2 AMDHD2 ANKRA2 APOA1 ARHGEF3 ARL2BP ART3 ASAP2 ATF4 ATP6V0A1 B9D2 BCAP29 CA4 CADM4 CALU CARMIL1 CASP10 CCKAR CD44 CLDN7 CRAT CSHL1 CSTF2T DDX28 DDX31
DDX4 DTNA DTX2 EHD2 FOXC2 FRZB GABBR2 HACL2 HAVCR1 HAX1 HDAC6 HEMK1 HLF HSPG2 ID4 IER3IP1 IFNW1 IFT81 IL22RA1 JPT2 KAT8 L1CAM LAMB4 LAMP2 LILRB3
LOC100505650 LPCAT4 MAP2K2 MLX MT1G MTMR7 NCR3 NOX4 NPHS1 NPHS2 NPY NQO2 NR2E3 OPRM1 PDE4DIP PHKB PLPBP PLSCR2 PLXDC1 PPFIBP2 PPIA PPP1CA PTPN22 PTPN6 RACGAP1
RENBP RTN3 SLC26A1 SLC29A1 TCF12 TMT1A

Down-regulated or lower (97):
ADAMTS9 HROB PAICS EFNA4 TMEM230 CDC25A BMP1 CNOT6 NGRN BACE2 CROCC DNAJB1 LAMA3 ADGRE5 TPD52L2 EVA1B MYBL2 APMAP CLN3 ARL4C ITSN1 DKFZP547G183 ELF4 CCL18 SORBS3
AP3S2 ARNT2 CRYBB1 HDGFL3 NRIP1 C6orf62 SLC35F2 ENPP1 ZMYM2 CCT3 DIAPH1 CRYAB ACOT7 GATA3 CD59 EPS8L2 H2BC12 CD47 ARL3 DCK EXTL1 SBSPON C2CD2 EIF1 ACTN4
ASGR2 KAZALD1 HNF4A TIMM17B ESRRA BCLAF1 MAPKAPK5 ZNF862 ADM DUSP3 FAT1 PROM1 ABI2 IHH C19orf53 CASP7 B4GALT1 ZNF821 ZNF83 ATP7A BAD FN1 FEV CHKA CDC14B
DENR EPRS1 EHMT1 FAM184A PRKACA CLIC4 CLASP2 ERMP1 CRIPT HLA-DRA EAF2 CHEK2 LSR BAIAP3 EML3 CCDC25 CETN3 CCL5 GATA1 EPHB1 C9 ANXA2P2
